Organism: Homo sapiens
Source: Harmonizome dataset LINCS L1000 CMAP Chemical Perturbation Consensus Signatures
Set type: small molecule perturbation
Association: gene-small molecule associations by differential expression of gene following small molecule perturbation
Measurement: gene expression by L1000 assay

Increased expression (221):
DDX52 RPS18 SCARA3 LIMA1 UPK1B RPAP3 HDAC3 BICC1 LRBA ALDH18A1 MR1 ITGBL1 ADAM12 C1RL SYNRG COPZ2 TMEM231 ARL3 CSN2 IFT22 BTN3A2 RPS10 ECM2 PPIA ZNF334
EXTL2 KIF2A CFH DNAJC16 SERPING1 SEM1 HERC3 AGGF1 MRTFB BCL9 BMPR1A GAS1 MRE11 EYA1 LAPTM4B RPGRIP1L TPBG ZHX3 ZCCHC24 PCMT1 FBN1 ANGPTL2 LOX PSMB10 MCCC2
MXRA5 GLMN CYP1B1 RAB28 LRCH3 LUM PTGIS GLRB KRT17 NEK9 NIT1 HLA-DMA MSH3 TP63 IFT70A HOXA1 LRRC61 STAT5A DLX6 TRAPPC11 ZNF587 PRRX1 ZNF467 ZNF318 FNTA
TERF2 DOCK1 CETN3 VAMP4 MAGEA3 CFAP69 IFI16 MON2 PDE10A HMGCL CCN4 KIAA0586 TNFAIP1 PEF1 RPL32 ARFIP1 PEX12 STAM2 ANKRD17 ZNF292 GOLM1 ANKRD26 PTPN13 ACOT13 MBIP
DDHD2 FAM149B1 GPR171 NEK1 KDM8 FAM50B HLTF CDR1 CCN5 ERC1 CPD ERICH1 DAAM2 GORASP1 RFX3 NCOA6 OARD1 EXD2 HOXC10 UPF3B IFT140 SAP30 GLT8D2 FOXC1 ITSN1
SETBP1 DGLUCY ZNF226 MRFAP1L1 MMP2 ME3 LRP6 TTC33 HARS2 NUP205 IL27RA ADAMTS2 ANKFY1 CCNT2 HPS5 TRIP11 LRP1 COL1A1 VGLL3 MEOX1 SLC22A5 TMEM43 FEZ2 CAMKMT PPP1R8
CTSK NEMF DLGAP1 ZNF672 ZNF200 VPS72 PHF21A PIK3R3 TENM4 PAXIP1 CCR5 IRF2 BET1 TRDMT1 TBC1D2B INPP1 GOSR1 MFAP1 GNPDA1 METTL18 DNAJC12 IKBKB RNF111 IFT74 MAGEA12
OXCT1 ELN POFUT1 CACNG5 TRIM38 BTN2A2 NTRK2 SNW1 PDSS2 GRAMD2B EXOSC7 GATAD1 DST POGLUT2 RARS1 MRPL20 SLC35E1 STRN3 OLFML2B NF1 RAB9A ABCA11P LTA WDR59 ALX1
GCFC2 JPT2 PLCB4 BCKDHB ODAM GRB7 FBLN1 MXRA8 PRPSAP2 NYNRIN TINF2 RAD51D TWIST1 BRAF SEC23IP ARL6IP5 TOMM34 TP53BP1 SLC35G2 MITF ZBED5

Decreased expression (242):
RPIA RNASET2 SLC47A1 DOC2A ECHDC2 PCYT2 DOK3 TIMM44 LHCGR CHODL SYN1 LSR TSPO2 ART4 HPCAL4 CLN6 TMEM59L RAPGEF4 KCNK7 OLA1 MAST1 LAMP5 RBM38 ADAP1 LTK
MYH8 ITGB1BP2 GNG3 LGALS4 TOLLIP CALB2 NAA16 ESM1 GYPC RNF123 FABP7 LILRA2 RPRM CYP11A1 ATOH1 ZNF787 SH3GLB2 CCRL2 C1orf115 AHSP BMP15 NMRK2 MAP2K3 EPB42 MYL11
FGF22 NDRG4 DIAPH2 ADIPOR1 TMSB10 MICA FLT1 HAO2 CACNG3 BSG NPBWR2 BMP7 COX5A SLC6A3 ABHD17A RNF126 FCN1 ALLC SNN FAU NR1H2 UBE2S SLC17A6 FOXN1 FCER1G
CCL23 UCKL1 CLTB GSC2 EEF1A1 ACTA1 MAP2K2 KCNV1 IGSF1 TACR3 DUS1L SCAMP5 NCAPH2 NDUFA3 MCHR1 SDF4 GIPC2 ARVCF CAPN9 ASB6 CYP19A1 PRDM8 MYH15 S100G CHRNA1
RNF10 KLK10 E2F1 SRY NOC2L PLEK2 CLC OR1A2 SCN3B GRID2 INHA EDN1 SERPINB2 CDH4 SEC14L4 B3GALT1 SNRPF ARF1 TRIM46 CALY NAPA MYO15B MAPK3 HAND2 HPCAL1
GUK1 PGF MBOAT7 MYBPH KCNJ4 HJURP CLIC3 MC4R PRDX2 SIRT7 SNCB BBC3 RPL38 PRG2 INAVA DNM2 AP2S1 RAPGEF5 ATP8A2 SLC22A11 MYOG OAZ1 P4HB GAL3ST1 SERF2
PCDHA6 HSD3B2 TMEM151B PPP1CC ANKRD1 ATF4 AEN SMPD2 ATP5F1D P2RY2 EFNA2 SLC5A4 ELAVL4 MOS UGT2B28 PAK3 MAPK11 MED9 ACTN2 PVT1 LRP1B FCGRT GPR22 ARPC2 TGFA
DENND2A ANGPTL4 CYRIA CD200 NUDT15 GNAI2 GCM1 PPDPF GRM2 TJAP1 HCRTR1 EPX HRAS HMGB1 PEBP1 TRAF2 NYX SIGLEC7 MMP17 RPL36 MYL4 BEST2 ADISSP SPRY4 MYH3
GLRA1 GADD45A PGAP2 ADPGK CDC34 GSPT1 RNF128 EHD4 RASAL1 MYO16 B3GAT3 AVP EPB41 GRM7 SIGIRR ADRM1 POU1F1 SCTR THOP1 CDKN1A APOL5 KCNQ2 BCL11A RPA4 SIGLEC5
TMEM160 EPS8L3 SGTA EPN1 ATAD3A UCN BOK A1CF SLC7A1 HBD TBC1D17 UBE2M ESD GNLY MYO1A APOBEC2 CDKN2D

Gene list: BRD-K03886176
